Organism: Rattus norvegicus
Source: Enrichr library DrugMatrix
Set type: genes differentially expressed in rat or human cells and tissues after a compound
Resource: https://ntp.niehs.nih.gov/drugmatrix/

Up-regulated or higher (318):
Bola1, Psme1, Cox7b, Dars1, Clpx, Minpp1, Psma5, Acadm, Manf, Acaa1b, Ubqln1, Cdo1, Mgat4b, Prps1, Ywhag, Hsd17b6, Cpt1a, Vps25, Pnp, Rheb, Akr1c14, Calm2, Pemt, Adss2, Rnls,
Puf60, Acly, Fth1, Atp5mc2, Ubl4a, C13h1orf115, Cyp7a1, Urod, Ctsc, Agxt2, Smad5, Tsc22d1, Tram1, Hikeshi, Rbp1, Cdc42, Atp5mc3, Cpb2, Pdia4, Tor1aip1, Hadh, St3gal6, Dennd5a, Rnf8, Txndc15,
P4hb, Furin, Tnfrsf9, Nipsnap1, Sult1e1, Tbca, Nme6, Epcam, Derl1, Dcxr, Canx, Prdx4, Mpc1, Fcgrt, Fabp1, Mcee, Cpq, Fcna, Psmd6, Pfdn5, Cyp2a2, Lcat, Kansl1l, Cxcl12, Acaa2,
Echs1, Bri3, Rnd2, Hspb8, Rab11a, Zfp354a, Hp, Pyroxd2, Haao, Polg2, Prkra, Cops4, Tat, Sdhb, Slco1a1, Tob2, Igfbp3, Ddx27, Clk4, Prodh2, Me1, Spcs3, Churc1, Tyrobp, Hpn,
Pbld1, Srsf5, Cyp2e1, Unc50, Cp, Serpina3c, Nr1h4, Imp3, Nr3c1, Thnsl2, Nae1, Selenof, Sephs1, Snrnp25, Psmc2, Rnf139, Pgrmc2, Sub1, Hnrnpf, Nipsnap3a, Adra2b, Macrod1, Gck, Clec4f, Slc2a2,
Slc22a1, Asgr2, Grn, Mrfap1, Galnt11, Uso1, Khk, Camk1, Copz2, Anxa1, C9, Sparc, Herpud1, Yipf5, Eef1b2, Abcb11, Rnase4, Mrpl15, Ndufa5, Pklr, Pkig, Sec23b, C4bpa, Cib2, Reln,
Rnaset2, Bsg, Wbp2, Mat1a, Tmem14c, Serpina3n, Pdia5, Alb, Abcc6, Fads1, Otc, Mrpl28, Hbp1, Vdac2, LOC120101643, Slc37a4, Hal, C1qa, Crem, Copa, Sec22b, Gamt, Plpp3, Rdh11, Acsl3,
Stat2, Dpyd, Pi4ka, Mgat2, Slc31a2, Comt, Dio1, Bet1, Babam2, Rnh1, Tceal9, Hspa8, Pdia3, Dnase1l3, Pck1, Pccb, Nedd8, Nrep, Rpl10, Hacd2, Psmc5, Pitpnb, Gckr, Nit1, Kcna2,
Hspe1, LOC685548, Ibsp, Egfr, Rpl39, Gnpnat1, Gstm1, Gsta3, Actl6a, Csad, Acsl4, Stbd1, Guk1, Serpina10, Gstt3, Rpl12, Fasn, Hsd17b2, Plk2, Dpys, Tsku, Gars1, Slc27a2, Grpel1, Tmed2, Tmt1a,
Rpl10a, Pgrmc1, Nr0b2, Aifm1, Tmem176a, Apoe, Inmt, Cul3, Ube2e2, Baat, Mtarc1, Cycs, Mtarc2, Ppp1cc, Erp29, Nsdhl, HSD3B, Rps6, Cct5, Plrg1, Cavin3, Golga7, Cept1, RGD1565157, Psmd2,
Serp1, Myh9, Xylb, Serpina3m, Copb2, Acads, Uox, Hmgcs1, Ephx2, Tcp1, Sft2d1, Gtf2b, Mgmt, Psma2, Ubr7, Rbis, Eif5, Wfdc2, Cyb5a, Pmpca, Gstt1, Cox7a2l, Gsta2, Tst, Cyp2c22,
Pfdn1, Rpl23, Fabp7, Ca3, Ldha, Snw1, Ces1c, G6pc1, Swi5, Serpind1, Dhtkd1, Tm9sf2, Msmo1, Nupr1, Micos10, Psmb3, Ythdf3, Ugp2, S100a9, Glmp, Lamp1, Stac3, Nop53, Psmb7, Dnajb9,
Ugt2b15, Rarres2, Pnpt1, Ndufv2, Plg, C18h18orf32, Cdc5l, Creld2, Vps29, Slc10a1, Tfg, Akr1d1, Sar1b, Depp1, Itm2c, Itih4, Cyp2c11

Down-regulated or lower (282):
Aadat Abhd17c Acp2 Acta2 Acy1 Adh1c Adhfe1 Adi1 Adora3 Adtrp Agt Ahcy Akap4 Akr7a3 Aldh3a2 Aldh6a1 Amacr Amfr Ang Aox1 Apoa1 Apoa2 Apoa5 Apoc1 As3mt
Aspg Atf3 Atp2b1 Atp5f1a Atp5f1c Atp5f1d Atp5mc1 Atp5mf Atp5po Atp6ap2 Atp6v0b Bach1 Btg2 C1h19orf12 C1qbp C1s C2 C3 Cand1 Cbs Ccdc126 Ccl6 Cd63 Cd74 Cdh1
Chpt1 Chtopl1 Cib1 Cisd1 Clp1 Clta Cmbl Cops9 Cox18 Cpeb4 Cpped1 Creg1 Ctsf Cxxc5 Cyp1a2 Cyp2j3 Cyp3a18 Cyp3a23-3a1 Cyp4f6 Dcaf4 Ddc Ddx6 Decr1 Dgat2 Dnajc9
Ebpl Eci3 Ehhadh Ei24 Emc3 Enpp3 Ephx1 Esd Etfb Fam120a Fbxo9 Fbxw5 Fetub Fgb Fmo5 Fos Ftcd G0s2 Gabarap Gbe1 Gc Gdf15 Gjb1 Glod5 Gls2
Glul Glyatl2 Gnmt Grhpr Gspt1 Hacl1 Hadhb Hhex Hmga2 Hmgn1 Hnrnpk Hrg Hrob Hsbp1 Hsd3b7 Hspa5 Hypk Icam1 Id2 Ier2 Immt Inhbe Isca2 Itih3 Jpt2
Jun Junb Kmo Larp4b Ldhal1 Lgals8 Lipc Lman1 LOC120102456 LOC366772 Lrp1 Lrpprc Man1a1 Map2k5 Marchf6 Mdh2 Mgst1 Mif Mrpl16 Mrpl43 Mrps28 Mrps35 Mrps5 Mrps7 Msrb1
Mst1 Mtdh Ndufa3 Ndufb11 Ndufb7 Ndufs2 Ndufs6 Ndufs7 Nfib Ninj1 Nlgn2 Nme2 Nop10 Nptxr Nudt4 Oaf Orm1 Os9 Osgin1 Pabir1 Pah Paics Papss2 Park7 Parp16
Pawr Pcbp1 Pecr Pex13 Pgam1 Pgap6 Pgcka1 Pgk1 Plbd2 Plpbp Pmvk Pnpla2 Pold4 Pon2 Popdc2 Ppp1r3c Ppp4r3a Prelid1 Proc Prodh1 Prph Psmb4 Psmc1 Ptcd3 Pts
Pttg1ip Pxmp2 Rab5if Rad23b Ran Rbbp7 Rcl1 Reep6 Retsat Rfx7 RGD1309362 RGD1564906 Rida Rnf130 Rnf19a Rnpep Rpl29 Rpl32 Rpl35a Rpl6 Rpp25l Rps10 Rps11 Rps17 Rps19
Rps3a Rps5 Rps7-ps20 Rps8 Rpsa Rrp7a RT1-Da Sc5d Sdf2l1 Sdf4 Sds Selenop Selenow Sephs2 Serping1 Slc25a25 Slc25a30 Slc38a4 Slc40a1 Slc6a13 Snx5 Son Sqor Stard10 Stmp1
Suclg1 Sulf2 Sult1a1 SULT1C1 Sult2a1 Sumo3 Tacr1 Tent2 Tgoln2 Tmbim6 Tmed7 Tmed9 Tmem135 Tmem150a Tmem205 Tpt1 Tspan31 Ttn Tuba1b Tubb4b Txn1 Ubl3 UGT1A6 Upb1 Uqcrh
Urah Vegfa Vps51 Vtn Yipf1 Zfp36 Zfp36l1

Gene list: Insulin-0.56 mg/kg in Saline-Rat-Liver-5d
